CPC017 HT29 6H-BRD-K23478508 (digoxin)-10.0
Homo sapiens, Enrichr library LINCS L1000 Chem Pert

Set type: genes differentially expressed after treatment with a drug or compound
Resource: https://clue.io/

Up-regulated or higher (137):
AASS ACSBG1 ADH1B ADRA2A AHNAK AKR1B1 ALDH3A1 AMDHD2 AMZ2 ANGPTL2 APOE APOO AQP1 ARHGAP19 ARHGAP22 ARHGAP28 ARHGAP33 ARHGAP35 ARHGEF3 ARRB2 ASAP3 ASIC2 ATP11A ATP2B1 ATP2B3
ATP2C1 ATP6V0E1 ATP6V0E2 ATP6V1C1 ATP6V1E1 ATXN7L1 B3GALT2 BAHCC1 BATF BAZ2A BCLAF1 BHMT BLVRB C11orf71 C1QA CA12 CA14 CA4 CA5BP1 CACNG4 CACNG5 CARMIL1 CCL19 CCR9 CD44
CD6 CDC14B CDK17 CENPS CEP85 CETN2 CFH CHD8 CLDN7 COL1A1 CPS1 CPS1-IT1 CROCCP3 CYLD DDIT4 DERA DGCR11 DKK3 DNPH1 DPM2 DPYSL3 DSG2 EDEM3 EGFR EN1
ENDOU EPPK1 ESR1 FAM149B1 FAM153A FAM234B FBL FDFT1 GCFC2 GGA2 GLP2R GMCL1 GOLGA1 GPR107 GRM5 GULP1 H4C4 HCG4 HCG4B HDAC6 HLF HNF4G HNRNPAB HOMER2 HOXA1
HPRT1 IL13RA1 IL1R1 IL4R JPT2 KCTD5 KIF2C KLC2 KLHL21 LAP3 LOC644450 MBNL1 MPIG6B MYOZ2 NABP1 NALF1 NAXD NOS3 NOTCH1 NPR2 NUDT21 NUSAP1 PHKG2 PKP3 POLE2
PPIL2 PRKAG2 RAC2 RBM6 REG1CP SH3BP5 SPEN SUB1 UBQLN2 UTP14A VWA7 ZNF443

Down-regulated or lower (64):
- AGGF1 (angiogenic factor with G-patch and FHA domains 1)
- ANKRD2 (ankyrin repeat domain 2)
- ARHGAP11A (Rho GTPase activating protein 11A)
- BMAL1 (basic helix-loop-helix ARNT like 1)
- BTF3P11 (basic transcription factor 3 pseudogene 11)
- CALM1 (calmodulin 1)
- CCNK (cyclin K)
- CEP97 (centrosomal protein 97)
- CTSE (cathepsin E)
- CXCR4 (C-X-C motif chemokine receptor 4)
- CYP11A1 (cytochrome P450 family 11 subfamily A member 1)
- CYP2E1 (cytochrome P450 family 2 subfamily E member 1)
- DDX27 (DEAD-box helicase 27)
- DKFZP434A062 (uncharacterized LOC26102)
- DSC2 (desmocollin 2)
- DTX2 (deltex E3 ubiquitin ligase 2)
- EDA2R (ectodysplasin A2 receptor)
- EDEM1 (ER degradation enhancing alpha-mannosidase like protein 1)
- EHD2 (EH domain containing 2)
- ERBB2 (erb-b2 receptor tyrosine kinase 2)
- FGF14 (fibroblast growth factor 14)
- FHL1 (four and a half LIM domains 1)
- G6PC2 (glucose-6-phosphatase catalytic subunit 2)
- GJB3 (gap junction protein beta 3)
- HMBS (hydroxymethylbilane synthase)
- ID4 (inhibitor of DNA binding 4)
- IDS (iduronate 2-sulfatase)
- JMJD7 (jumonji domain containing 7)
- KLHL26 (kelch like family member 26)
- KRT5 (keratin 5)
- MAP2K2 (mitogen-activated protein kinase kinase 2)
- MEIS3P1 (Meis homeobox 3 pseudogene 1)
- NBR1 (NBR1 autophagy cargo receptor)
- NCR3 (natural cytotoxicity triggering receptor 3)
- NPEPL1 (aminopeptidase like 1)
- NR4A3 (nuclear receptor subfamily 4 group A member 3)
- OXCT1 (3-oxoacid CoA-transferase 1)
- PAK6 (p21 (RAC1) activated kinase 6)
- PCLAF (PCNA clamp associated factor)
- PKLR (pyruvate kinase L/R)
- PLXNA1 (plexin A1)
- PPFIBP2 (PPFIB scaffold protein 2)
- PPIA (peptidylprolyl isomerase A)
- PRKCI (protein kinase C iota)
- PSMB5 (proteasome 20S subunit beta 5)
- PTMA (prothymosin alpha)
- REEP4 (receptor accessory protein 4)
- RELB (RELB proto-oncogene, NF-kB subunit)
- RFC2 (replication factor C subunit 2)
- RPA1 (replication protein A1)
- RPL18 (ribosomal protein L18)
- RREB1 (ras responsive element binding protein 1)
- SIKE1 (suppressor of IKBKE 1)
- SPINK2 (serine peptidase inhibitor Kazal type 2)
- SRC (SRC proto-oncogene, non-receptor tyrosine kinase)
- SYNRG (synergin gamma)
- TEAD3 (TEA domain transcription factor 3)
- TLK2 (tousled like kinase 2)
- TOX4 (TOX high mobility group box family member 4)
- TRIB3 (tribbles pseudokinase 3)
- TRPM3 (transient receptor potential cation channel subfamily M member 3)
- TRPV6 (transient receptor potential cation channel subfamily V member 6)
- WNT7A (Wnt family member 7A)
- WSB2 (WD repeat and SOCS box containing 2)
